# TAOK2

Organism: Homo sapiens
Source: Harmonizome dataset CM4AI KOLF21J CRISPRi Gene Perturbation Atlas
Set type: gene perturbation
Association: gene-gene perturbation associations by differential expression of gene A following perturbation of gene B
Measurement: gene expression by RNA-seq

TAO kinase 2. This gene encodes a serine/threonine protein kinase that is involved in many different processes, including, cell signaling, microtubule organization and stability, and apoptosis. Alternatively spliced transcript variants encoding different isoforms have been described for this gene. [provided by RefSeq, Oct 2011] (NCBI Entrez Gene Database, 9344)

Increased expression (295):
COX7A1, FAM180A, WDR87, ZNF492, SACK1A, HEATR1, TNFRSF6B, NDST4, EPPIN, PCDHB6, PLXDC2, SSTR1, UPB1, TBX15, TXLNB, BTN3A3, NAPSA, IZUMO4, ATP13A4, EFHB, TAS2R31, FPR3, P2RY2, TAS2R5, OVGP1,
PLVAP, TMPRSS11D, ABCC3, CD274, INHBC, APLN, PROB1, SLC28A2, PSCA, OC90, GNRH1, SLC44A4, OXT, B3GNT8, MMP20, ATOH8, CLCN7, SPHK1, CYP27B1, ETV7, LCN12, GMFG, FGF23, CACNA1F, ARHGAP36,
HSD3B1, MSC, LRG1, GABRA1, CIITA, SFXN3, LYNX1, BRINP2, TRPV5, SFTPB, NOTUM, CHRNB3, LOC124906892, SMIM40, EPOP, H1-6, GIPC3, ARC, ROPN1L, PNLIPRP2, RHCE, FOXN4, BATF3, ACSL6, ASB9,
RAB36, CCN5, GBA1, TAFA3, SCPPPQ1, SPMAP1, SPMIP1, CIMAP2, SLC67A1, THSD8, CIMAP1D, H3C13, CTXND1, C20orf204, MAJIN, CBY2, CFAP141, SPATA25, LY6H, TPTE, IL5, HAPLN2, ULBP1, LDHAL6B, CBLN3,
FCER2, GOLGA6L4, C3orf80, LGALS7B, STAR, VIT, PRB4, GDF10, REC114, RUNX3, IMPG2, HTR3B, ABCA9, ARL14EPL, PARVG, CNTN5, ACE2, HAL, OVOL1, GJD4, SLC12A3, OR2L2, SLC9A3, FOXD1, LVRN,
CHRM1, SLCO2B1, C16orf78, SULT2B1, PTPN20, PLA2G4E, DMRTA2, CHRNA1, KLK4, SMIM22, NPIPB15, ZMYND12, ARHGEF37, VTCN1, PLGLB2, ABCA10, HTR1B, ANKRD55, PTGDS, MAPK11, ITGB2, ACSM5, RUFY4, EBF2, ZNF843,
CCDC152, CPSF4L, SHISA9, RTBDN, C2orf66, KLF4, TBC1D10C, TTC9B, EMP1, SERINC4, SPINK9, CTAGE1, QNG1, MDGA1, CCL27, CCL25, MR1, CNTF, KRT12, TEX12, BTNL9, PCDH12, CYP2C18, TAF7L, MMP3,
ANXA2R, GPT, ERVV-1, DSPP, MEIG1, RHOJ, ITGAM, ADAP1, TMEM52B, ANKRD30A, POU4F1, GPRC6A, UPK1B, NMUR1, FAM9C, PPP1R27, TIE1, GBX2, GBX1, CLCF1, DDX53, LDLRAD2, ICAM1, KIF19, SLC38A8,
SOSTDC1, UBA1, GSTA2, NLGN1, CD8A, DMRT3, AQP1, CLPSL1, RERGL, MMP1, MRPS2, TGM6, TMPPE, BPIFC, ANPEP, TTC36, DDAH1, VWC2L, GPC6, NR2F6, DYRK4, CABIN1, IRF3, MAGEL2, MYH10,
SDS, EMILIN3, NOXA1, HCK, ARHGAP6, TIAM1, ACAD9, RNMT, YTHDC1, MARK2, ADPRM, HSD17B2, TTC22, ATPAF1, ZNG1B, OR2A14, FHIT, CCDC12, SLC47A2, ATAD3A, TEX15, THUMPD3, NF1, HMBOX1, CERS1,
OAF, CALCA, FAM50A, SHC1, TNFAIP8, ZNF561, VPS35L, CABYR, ZNF322, PANK3, MTMR2, FARS2, TMED3, PPM1K, ZFP2, GMIP, INTS1, IKZF4, NOB1, POLR3GL, MIA2, LRCH3, TFIP11, ATP10D, SRPRA,
SNTB2, SPAG16, PLEKHA3, CEP43, BMPR1A, TPRN, PJA1, GRID2, TBC1D2B, CFAP418, TGFBR3, MYL9, KLRB1, TRAFD1, RASSF8, MLLT11, SMTN, GLB1L3, ELN, ULK4

Decreased expression (116):
- IFI27 (interferon alpha inducible protein 27)
- TULP2 (TUB like protein 2)
- CCT6B (chaperonin containing TCP1 subunit 6B)
- KCNC2 (potassium voltage-gated channel subfamily C member 2)
- CCDC68 (coiled-coil domain containing 68)
- CYP2A13 (cytochrome P450 family 2 subfamily A member 13)
- DUSP26 (dual specificity phosphatase 26)
- ADGRE2 (adhesion G protein-coupled receptor E2)
- ELF4 (E74 like ETS transcription factor 4)
- CBY3 (chibby family member 3)
- SP100 (SP100 nuclear body protein)
- FANCD2OS (FANCD2 opposite strand)
- HYPK (huntingtin interacting protein K)
- FXYD3 (FXYD domain containing ion transport regulator 3)
- HRG (histidine rich glycoprotein)
- ST8SIA5 (ST8 alpha-N-acetyl-neuraminide alpha-2,8-sialyltransferase 5)
- FAM181B (family with sequence similarity 181 member B)
- RBM8A (RNA binding motif protein 8A)
- KYNU (kynureninase)
- IGFBP5 (insulin like growth factor binding protein 5)
- MEP1B (meprin A subunit beta)
- KLHDC3 (kelch domain containing 3)
- DENND10 (DENN domain containing 10)
- NIBAN3 (niban apoptosis regulator 3)
- ALX3 (ALX homeobox 3)
- USP35 (ubiquitin specific peptidase 35)
- ID3 (inhibitor of DNA binding 3)
- SLC31A2 (solute carrier family 31 member 2)
- CATSPERD (catsper channel auxiliary subunit delta)
- CYP2F1 (cytochrome P450 family 2 subfamily F member 1)
- SLC14A1 (solute carrier family 14 member 1 (Kidd blood group))
- TMEM229A (transmembrane protein 229A)
- POLR2G (RNA polymerase II subunit G)
- CDC20B (cell division cycle 20B)
- SIT1 (signaling threshold regulating transmembrane adaptor 1)
- DDTL (D-dopachrome tautomerase like)
- TAF7 (TATA-box binding protein associated factor 7)
- TM4SF18 (transmembrane 4 L six family member 18)
- TAFA1 (TAFA chemokine like family member 1)
- ACAP3 (ArfGAP with coiled-coil, ankyrin repeat and PH domains 3)
- FIGNL1 (fidgetin like 1)
- SCOC (short coiled-coil protein)
- GOLGA6L10 (golgin A6 family like 10)
- MICAL2 (microtubule associated monooxygenase, calponin and LIM domain containing 2)
- SAMHD1 (SAM and HD domain containing deoxynucleoside triphosphate triphosphohydrolase 1)
- TGFBR3L (transforming growth factor beta receptor 3 like)
- TOMM34 (translocase of outer mitochondrial membrane 34)
- ANKRD40 (ankyrin repeat domain 40)
- TERF1 (telomeric repeat binding factor 1)
- DCAF7 (DDB1 and CUL4 associated factor 7)
- POU3F4 (POU class 3 homeobox 4)
- IL6R (interleukin 6 receptor)
- TDRD7 (tudor domain containing 7)
- DHDH (dihydrodiol dehydrogenase)
- TOPORS (TOP1 binding arginine/serine rich protein, E3 ubiquitin ligase)
- CELF1 (CUGBP Elav-like family member 1)
- RBM43 (RNA binding motif protein 43)
- NAIP (NLR family apoptosis inhibitory protein)
- SLC11A2 (solute carrier family 11 member 2)
- SPR (sepiapterin reductase)
- SLFN5 (schlafen family member 5)
- TYMP (thymidine phosphorylase)
- EFNA3 (ephrin A3)
- KIRREL2 (kirre like nephrin family adhesion molecule 2)
- KIF20A (kinesin family member 20A)
- ASB1 (ankyrin repeat and SOCS box containing 1)
- SNX7 (sorting nexin 7)
- SUMO3 (small ubiquitin like modifier 3)
- TSPAN14 (tetraspanin 14)
- ZNF343 (zinc finger protein 343)
- SLC7A10 (solute carrier family 7 member 10)
- HAPLN1 (hyaluronan and proteoglycan link protein 1)
- DPH1 (diphthamide biosynthesis 1)
- ZNF274 (zinc finger protein 274)
- SNRPC (small nuclear ribonucleoprotein polypeptide C)
- CENPS (centromere protein S)
- VSTM4 (V-set and transmembrane domain containing 4)
- DNAH6 (dynein axonemal heavy chain 6)
- TFAP2E (transcription factor AP-2 epsilon)
- IBA57 (iron-sulfur cluster assembly factor IBA57)
- AKAP9 (A-kinase anchoring protein 9)
- IFRD1 (interferon related developmental regulator 1)
- DDAH2 (DDAH family member 2, ADMA-independent)
- ELL2 (elongation factor for RNA polymerase II 2)
- ENO1 (enolase 1)
- OS9 (OS9 endoplasmic reticulum lectin)
- CCNH (cyclin H)
- CPT2 (carnitine palmitoyltransferase 2)
- ST8SIA6 (ST8 alpha-N-acetyl-neuraminide alpha-2,8-sialyltransferase 6)
- STARD4 (StAR related lipid transfer domain containing 4)
- RARS2 (arginyl-tRNA synthetase 2, mitochondrial)
- SLC9A9 (solute carrier family 9 member A9)
- ENG (endoglin)
- ADAMTS14 (ADAM metallopeptidase with thrombospondin type 1 motif 14)
- TCEAL7 (transcription elongation factor A like 7)
- POLE2 (DNA polymerase epsilon 2, accessory subunit)
- KLHL20 (kelch like family member 20)
- RPL12 (ribosomal protein L12)
- NDC80 (NDC80 kinetochore complex component)
- RPS27A (ribosomal protein S27a)
- CLP1 (cleavage factor polyribonucleotide kinase subunit 1)
- MRPS24 (mitochondrial ribosomal protein S24)
- LLPH (LLP homolog, long-term synaptic facilitation factor)
- POLDIP3 (DNA polymerase delta interacting protein 3)
- UIMC1 (ubiquitin interaction motif containing 1)
- CEP135 (centrosomal protein 135)
- MALT1 (MALT1 paracaspase)
- RTN3 (reticulon 3)
- HEATR6 (HEAT repeat containing 6)
- UBXN4 (UBX domain protein 4)
- SLC39A7 (solute carrier family 39 member 7)
- BLM (BLM RecQ like helicase)
- SELENOH (selenoprotein H)
- R3HDM1 (R3H domain containing 1)
- A1BG (alpha-1-B glycoprotein)
- SDC4 (syndecan 4)
